Organism: Homo sapiens
Source: Enrichr library LINCS L1000 Chem Pert
Set type: genes differentially expressed after treatment with a drug or compound
Resource: https://clue.io/

Up-regulated or higher (125):
- ADAMTS7 (ADAM metallopeptidase with thrombospondin type 1 motif 7)
- ADCK2 (aarF domain containing kinase 2)
- ADGRL4 (adhesion G protein-coupled receptor L4)
- AGL (amylo-alpha-1,6-glucosidase and 4-alpha-glucanotransferase)
- ALAS1 (5'-aminolevulinate synthase 1)
- ALDH3A2 (aldehyde dehydrogenase 3 family member A2)
- ANKRA2 (ankyrin repeat family A member 2)
- AOX1 (aldehyde oxidase 1)
- APBA1 (amyloid beta precursor protein binding family A member 1)
- AQP4 (aquaporin 4)
- ARHGAP11A (Rho GTPase activating protein 11A)
- ARHGEF18 (Rho/Rac guanine nucleotide exchange factor 18)
- ARID1A (AT-rich interaction domain 1A)
- ARL4C (ARF like GTPase 4C)
- ASAP3 (ArfGAP with SH3 domain, ankyrin repeat and PH domain 3)
- ATF5 (activating transcription factor 5)
- ATP6V0A1 (ATPase H+ transporting V0 subunit a1)
- ATP6V0A2 (ATPase H+ transporting V0 subunit a2)
- ATPAF2 (ATP synthase mitochondrial F1 complex assembly factor 2)
- AURKA (aurora kinase A)
- BAX (BCL2 associated X, apoptosis regulator)
- BAZ1B (bromodomain adjacent to zinc finger domain 1B)
- BCLAF1 (BCL2 associated transcription factor 1)
- BIRC2 (baculoviral IAP repeat containing 2)
- BNIP3 (BCL2 interacting protein 3)
- C2CD2L (C2CD2 like)
- C5 (complement C5)
- C9orf40 (chromosome 9 open reading frame 40)
- CA14 (carbonic anhydrase 14)
- CACNA1D (calcium voltage-gated channel subunit alpha1 D)
- CADM3 (cell adhesion molecule 3)
- CALCRL (calcitonin receptor like receptor)
- CALM1 (calmodulin 1)
- CALU (calumenin)
- CAPN10 (calpain 10)
- CAPN9 (calpain 9)
- CARMIL1 (capping protein regulator and myosin 1 linker 1)
- CAT (catalase)
- CBFA2T2 (CBFA2/RUNX1 partner transcriptional co-repressor 2)
- CCDC144A (coiled-coil domain containing 144A)
- CCDC40 (coiled-coil domain 40 molecular ruler complex subunit)
- CCKBR (cholecystokinin B receptor)
- CCNA1 (cyclin A1)
- CCNA2 (cyclin A2)
- CCND2 (cyclin D2)
- CCND3 (cyclin D3)
- CDK1 (cyclin dependent kinase 1)
- CDK5R1 (cyclin dependent kinase 5 regulatory subunit 1)
- CHD8 (chromodomain helicase DNA binding protein 8)
- CHMP4A (charged multivesicular body protein 4A)
- CLCN7 (Cl-/H+ antiporter 7)
- CMAS (cytidine monophosphate N-acetylneuraminic acid synthetase)
- COCH (cochlin)
- COPS7B (COP9 signalosome subunit 7B)
- COPS8 (COP9 signalosome subunit 8)
- CORO1A (coronin 1A)
- CPNE6 (copine 6)
- CPOX (coproporphyrinogen oxidase)
- CREBL2 (cAMP responsive element binding protein like 2)
- CTSZ (cathepsin Z)
- DBI (diazepam binding inhibitor, acyl-CoA binding protein)
- DDX42 (DEAD-box helicase 42)
- DKFZP434A062 (uncharacterized LOC26102)
- DLEC1 (DLEC1 cilia and flagella associated protein)
- DNAH3 (dynein axonemal heavy chain 3)
- DNASE1L3 (deoxyribonuclease 1L3)
- DRD1 (dopamine receptor D1)
- DSN1 (DSN1 component of MIS12 kinetochore complex)
- ELP3 (elongator acetyltransferase complex subunit 3)
- EN2 (engrailed homeobox 2)
- EPHA3 (EPH receptor A3)
- ERBB3 (erb-b2 receptor tyrosine kinase 3)
- ESRRA (estrogen related receptor alpha)
- EXOG (exo/endonuclease G)
- FAM174C (family with sequence similarity 174 member C)
- FBXO24 (F-box protein 24)
- FCGR2C (Fc gamma receptor IIc (gene/pseudogene))
- GALR2 (galanin receptor 2)
- GAPVD1 (GTPase activating protein and VPS9 domains 1)
- GHR (growth hormone receptor)
- GNAS (GNAS complex locus)
- GRK6 (G protein-coupled receptor kinase 6)
- GTF2H3 (general transcription factor IIH subunit 3)
- GUCY1B1 (guanylate cyclase 1 soluble subunit beta 1)
- GUCY1B2 (guanylate cyclase 1 soluble subunit beta 2 (pseudogene))
- H3-3B (H3.3 histone B)
- HERC6 (HECT and RLD domain containing E3 ubiquitin protein ligase family member 6)
- HFE (homeostatic iron regulator)
- IMPDH1 (inosine monophosphate dehydrogenase 1)
- ISOC1 (isochorismatase domain containing 1)
- ITGA2B (integrin subunit alpha 2b)
- KAZALD1 (Kazal type serine peptidase inhibitor domain 1)
- KIT (KIT proto-oncogene, receptor tyrosine kinase)
- LAMA3 (laminin subunit alpha 3)
- MAP3K4 (mitogen-activated protein kinase kinase kinase 4)
- MARS1 (methionyl-tRNA synthetase 1)
- NOX5 (NADPH oxidase 5)
- NPM1 (nucleophosmin 1)
- NR0B1 (nuclear receptor subfamily 0 group B member 1)
- NR0B2 (nuclear receptor subfamily 0 group B member 2)
- NR4A2 (nuclear receptor subfamily 4 group A member 2)
- NRF1 (nuclear respiratory factor 1)
- NRG1 (neuregulin 1)
- PATJ (PATJ crumbs cell polarity complex component)
- PLS1 (plastin 1)
- PPIG (peptidylprolyl isomerase G)
- PPP6R3 (protein phosphatase 6 regulatory subunit 3)
- PROS1 (protein S)
- PTMA (prothymosin alpha)
- RFPL2 (ret finger protein like 2)
- RIPOR1 (RHO family interacting cell polarization regulator 1)
- SHC1 (SHC adaptor protein 1)
- SLC30A10 (solute carrier family 30 member 10)
- SOD2 (superoxide dismutase 2)
- SQLE (squalene epoxidase)
- TAF9B (TATA-box binding protein associated factor 9b)
- TAX1BP1 (Tax1 binding protein 1)
- TCP10L3 (t-complex 10 like 3 (pseudogene))
- THRA (thyroid hormone receptor alpha)
- TMEM106C (transmembrane protein 106C)
- UCP3 (uncoupling protein 3)
- UTP14A (UTP14A small subunit processome component)
- VCAM1 (vascular cell adhesion molecule 1)
- ZNF586 (zinc finger protein 586)
- ZNF821 (zinc finger protein 821)

Down-regulated or lower (104):
ACTR2, ACTR5, ADAM11, ADCY2, ADGRB1, ADGRE3, AKR1C1, ALX3, ANK2, APOA1, ARAP2, ASGR1, ASMT, ATP2A2, ATP6V1E1, AURKA, B4GALT7, BAHCC1, BAHD1, BLK, BRCA2, C14orf93, CASP10, CCDC7, CCL18,
CD6, CDC42EP2, CDC5L, CDHR1, CDKN1C, CHD3, CHL1, CLEC1B, CNOT4, COMMD4, CRB1, CRYZ, CUL9, CYP2A7P1, DAXX, DEGS1, DHX9, DMAC2L, DNAH17, DNAJC4, DNASE2, DPYSL4, DSP, EHD1, ELK4,
EVI2B, FAM163A, FERMT2, FOXG1, FRZB, FXYD7, GAA, GBX1, GDI2, GPAA1, GPATCH1, GRM4, HILPDA, HINT1, HLA-DOA, HLF, HRC, HTR2C, HTR3A, KRT4, LBP, LINC00597, LINC01565, MAPKAPK2, NGB,
NUS1P3, OR2W1, OR7C1, OXA1L, PC, PIGV, PKLR, PRKAA2, PRR15L, PTPRK, PTPRO, RAB11FIP2, RBM48, RECK, RFX5, RRN3, SGF29, SH3BP5, SHB, SLC25A16, SMNDC1, STAT5B, TUBB6, UBE2L6, USP14,
WNT6, WNT7A, WSB2, ZSCAN2

Gene list: CPC006 SNUC4 6H-vorinostat-11.1
